CPC001 HA1E 6H-esculin hydrate-10.0
Homo sapiens, Enrichr library LINCS L1000 Chem Pert

Set type: genes differentially expressed after treatment with a drug or compound
Resource: https://clue.io/

Up-regulated or higher (65):
- ABCD3 (ATP binding cassette subfamily D member 3)
- ADGRE5 (adhesion G protein-coupled receptor E5)
- AKIRIN2-AS1
- AKR1A1 (aldo-keto reductase family 1 member A1)
- APOOL (apolipoprotein O like)
- ARG1 (arginase 1)
- ARSD (arylsulfatase D)
- ATP6V0A1 (ATPase H+ transporting V0 subunit a1)
- BTF3P11 (basic transcription factor 3 pseudogene 11)
- CALY (calcyon neuron specific vesicular protein)
- CAMK4 (calcium/calmodulin dependent protein kinase IV)
- CCND2 (cyclin D2)
- CTSE (cathepsin E)
- CYP2E1 (cytochrome P450 family 2 subfamily E member 1)
- DCAF11 (DDB1 and CUL4 associated factor 11)
- DDX31 (DEAD-box helicase 31)
- DSN1 (DSN1 component of MIS12 kinetochore complex)
- DTL (denticleless E3 ubiquitin protein ligase adapter)
- DTX2 (deltex E3 ubiquitin ligase 2)
- GGTLC1 (gamma-glutamyltransferase light chain 1)
- GRK6 (G protein-coupled receptor kinase 6)
- GUF1 (GTP binding elongation factor GUF1)
- IER3IP1 (immediate early response 3 interacting protein 1)
- IFNW1 (interferon omega 1)
- IFT122 (intraflagellar transport 122)
- IGF1R (insulin like growth factor 1 receptor)
- IGFALS (insulin like growth factor binding protein acid labile subunit)
- IGHM (immunoglobulin heavy constant mu)
- INF2 (inverted formin 2)
- INTS9 (integrator complex subunit 9)
- ITCH (itchy E3 ubiquitin protein ligase)
- KCND3 (potassium voltage-gated channel subfamily D member 3)
- KLHL26 (kelch like family member 26)
- LOC100508797
- MARS1 (methionyl-tRNA synthetase 1)
- MOCS2 (molybdenum cofactor synthesis 2)
- NCR1 (natural cytotoxicity triggering receptor 1)
- NOX4 (NADPH oxidase 4)
- NPDC1 (neural proliferation, differentiation and control 1)
- NR4A3 (nuclear receptor subfamily 4 group A member 3)
- NRIP3 (nuclear receptor interacting protein 3)
- PDGFRA (platelet derived growth factor receptor alpha)
- POLR2I (RNA polymerase II subunit I)
- POU4F2 (POU class 4 homeobox 2)
- PRPF18 (pre-mRNA processing factor 18)
- PTN (pleiotrophin)
- RRAGA (Ras related GTP binding A)
- SMYD3 (SET and MYND domain containing 3)
- TBC1D1 (TBC1 domain family member 1)
- TG (thyroglobulin)
- WASHC3 (WASH complex subunit 3)
- YIPF1 (Yip1 domain family member 1)
- ZNF783 (zinc finger protein 783)
- ZNF787 (zinc finger protein 787)
- ZNF79 (zinc finger protein 79)
- ZNHIT2 (zinc finger HIT-type containing 2)
- ZNHIT3 (zinc finger HIT-type containing 3)
- ZNHIT6 (zinc finger HIT-type containing 6)
- ZSCAN2 (zinc finger and SCAN domain containing 2)
- ZSCAN5A (zinc finger and SCAN domain containing 5A)
- ZSWIM1 (zinc finger SWIM-type containing 1)
- ZWILCH (zwilch kinetochore protein)
- ZWINT (ZW10 interacting kinetochore protein)
- ZXDB (zinc finger X-linked duplicated B)
- ZXDC (ZXD family zinc finger C)

Down-regulated or lower (24):
- ADGRB1 (adhesion G protein-coupled receptor B1)
- AIMP2 (aminoacyl tRNA synthetase complex interacting multifunctional protein 2)
- ATP8B3 (ATPase phospholipid transporting 8B3)
- ATXN7L1 (ataxin 7 like 1)
- BAHD1 (bromo adjacent homology domain containing 1)
- C6orf62 (chromosome 6 open reading frame 62)
- CACNB1 (calcium voltage-gated channel auxiliary subunit beta 1)
- CALCRL (calcitonin receptor like receptor)
- CEP83 (centrosomal protein 83)
- CHIC2 (cysteine rich hydrophobic domain 2)
- CLCN4 (Cl-/H+ antiporter 4)
- COL2A1 (collagen type II alpha 1 chain)
- DEPDC5 (DEP domain containing 5, GATOR1 subcomplex subunit)
- DLAT (dihydrolipoamide S-acetyltransferase)
- DYNC2LI1 (dynein cytoplasmic 2 light intermediate chain 1)
- EDNRB (endothelin receptor type B)
- ESR1 (estrogen receptor 1)
- FANCI (FA complementation group I)
- GMIP (GEM interacting protein)
- GNAI2 (G protein subunit alpha i2)
- GPC1 (glypican 1)
- HFE (homeostatic iron regulator)
- IARS2 (isoleucyl-tRNA synthetase 2, mitochondrial)
- RGS10 (regulator of G protein signaling 10)
